# fenbufen-2308

Organism: Homo sapiens
Source: Harmonizome dataset CMAP Signatures of Differentially Expressed Genes for Small Molecules
Set type: small molecule perturbation
Association: gene-small molecule associations by differential expression of gene following small molecule perturbation
Measurement: gene expression by microarray

Increased expression (100):
ACADS ADAMTSL4 ADGRB3 AHNAK AKAP7 AKAP8L ALDH4A1 APOBEC3G ARHGEF15 ASB8 ATF6B BDKRB2 BHLHE41 BMP15 BORCS6 CARD9 CASP2 CCN6 CCR5 CNR2 CSDC2 DTNA EDNRA FAM66D FPR2
FRMD1 GABRB2 GAR1 GCNT4 GLB1L GMPR GNA15 GNG7 HOXC4 HSDL2 ICA1 ICAM1 IDS IFNA10 IQCK IRF2BP1 JUN KLHL22 KLK13 KMT2A KREMEN2 LARP6 LINC00216 LMTK1 LRRFIP1
MAFF MAP2K5 MAPRE2 MED25 MST1L NEAT1 NFATC3 NNAT NOX5 NR4A1 NR6A1 OR10C1 PAK3 PARVA PEAK1 PHOX2A PI4K2A PIGN POLM PSG5 PTPN1 PTPN21 PYY RALGPS2 RARB
RBM5 RELN RNF126P1 RPS6KA2 S100A13 SHFL SIPA1L3 SLC66A1 SLC9A5 SLCO1C1 SPDEF SPRED2 SRCAP SRRT SUN1 TBC1D2 TEF TENM4 TFPI2 TMEM212 VCX2 VIPR1 XYLT1 ZNF358 ZNF589

Decreased expression (97):
A1CF, ABCC6, ACTR6, AKTIP, ANXA5, ARHGAP10, ATG16L1, AUTS2, B3GNT4, BAGE, BAHCC1, BBOF1, BTF3P12, C3, CCDC85C, CDK3, CEACAM4, CHAC1, CLCN5, CPSF4, CRABP1, CRMP1, CRYGC, CST6, DGKD,
DMTN, DTX4, DYRK3, DYSF, F2R, FAM186A, FBRS, FKBP1B, FURIN, FZD2, GABRA2, GBP2, GNA13, H2AC14, HDAC2, HIRA, HPS6, IK, IP6K2, JHY, KCNA6, KCNN1, KCNN4, KEL, KIAA0319L,
KLHL25, LGALS4, LLPH, LOC390998, LRRC37BP1, LRRC42, MACF1, MACROH2A2, MAL, MEFV, MGC12488, MNX1, MTA2, MYL12A, NOL12, NYNRIN, OPA3, OVOL1, PCOTH, PIN1, POTEKP, PRAF2, PRKACG, QSER1, RAB33A,
RARS1, RBM6, RPH3A, RPL23AP32, S100A6, SCD5, SETD1A, SIPA1, SLC7A5, TBX19, TMC7, TNS2, USB1, USP27X, VPS9D1, WDR4, WDR91, YIF1B, ZNF282, ZNF442, ZNF446, ZW10
